Organism: Homo sapiens
Source: Harmonizome dataset CMAP Signatures of Differentially Expressed Genes for Small Molecules
Set type: small molecule perturbation
Association: gene-small molecule associations by differential expression of gene following small molecule perturbation
Measurement: gene expression by microarray

Increased expression (100):
- ADGRA2 (adhesion G protein-coupled receptor A2)
- AEBP1 (AE binding protein 1)
- AKAP7 (A-kinase anchoring protein 7)
- APBA2 (amyloid beta precursor protein binding family A member 2)
- ARC (activity regulated cytoskeleton associated protein)
- ARHGEF17 (Rho guanine nucleotide exchange factor 17)
- ARNT (aryl hydrocarbon receptor nuclear translocator)
- ATP6V0A2 (ATPase H+ transporting V0 subunit a2)
- B4GALT6 (beta-1,4-galactosyltransferase 6)
- BRD3OS (BRD3 opposite strand)
- BTBD7 (BTB domain containing 7)
- CABIN1 (calcineurin binding protein 1)
- CAMK1D (calcium/calmodulin dependent protein kinase ID)
- CAMSAP1 (calmodulin regulated spectrin associated protein 1)
- CAV2 (caveolin 2)
- CBFA2T2 (CBFA2/RUNX1 partner transcriptional co-repressor 2)
- CD58 (CD58 molecule)
- CD8A (CD8 subunit alpha)
- CDK18 (cyclin dependent kinase 18)
- CGA (glycoprotein hormones, alpha polypeptide)
- CHRNB1 (cholinergic receptor nicotinic beta 1 subunit)
- COL1A2 (collagen type I alpha 2 chain)
- CPNE7 (copine 7)
- CTNNA2 (catenin alpha 2)
- CYP26B1 (cytochrome P450 family 26 subfamily B member 1)
- CYP3A4 (cytochrome P450 family 3 subfamily A member 4)
- CYP3A7 (cytochrome P450 family 3 subfamily A member 7)
- DNAJC4 (DnaJ heat shock protein family (Hsp40) member C4)
- DNM1 (dynamin 1)
- DUSP9 (dual specificity phosphatase 9)
- EGFL7 (EGF like domain multiple 7)
- ETV5 (ETS variant transcription factor 5)
- FAM174B (family with sequence similarity 174 member B)
- GABBR2 (gamma-aminobutyric acid type B receptor subunit 2)
- GEM (GTP binding protein overexpressed in skeletal muscle)
- GMPR (guanosine monophosphate reductase)
- HAMP (hepcidin antimicrobial peptide)
- HOXB2 (homeobox B2)
- HSD17B14 (hydroxysteroid 17-beta dehydrogenase 14)
- IL12RB1 (interleukin 12 receptor subunit beta 1)
- ITPR1 (inositol 1,4,5-trisphosphate receptor type 1)
- KIAA0319L (KIAA0319 like)
- KLRF1 (killer cell lectin like receptor F1)
- KREMEN2 (kringle containing transmembrane protein 2)
- LIMCH1 (LIM and calponin homology domains 1)
- LINC00260 (long independently transcribed non-coding RNA 260)
- LINC03124 (long independently transcribed non-coding RNA 3124)
- LTB4R (leukotriene B4 receptor)
- LTBP4 (latent transforming growth factor beta binding protein 4)
- MAGEB2 (MAGE family member B2)
- MAL (mal, T cell differentiation protein (MAL blood group))
- MAP2K5 (mitogen-activated protein kinase kinase 5)
- MAPRE3 (microtubule associated protein RP/EB family member 3)
- MDM2 (MDM2 proto-oncogene)
- MED25 (mediator complex subunit 25)
- MLANA (melan-A)
- MR1 (major histocompatibility complex, class I-related)
- MVP (major vault protein)
- MYOF (myoferlin)
- NPFF (neuropeptide FF-amide peptide precursor)
- NPR1 (natriuretic peptide receptor 1)
- NR2C1 (nuclear receptor subfamily 2 group C member 1)
- NRTN (neurturin)
- OGFR (opioid growth factor receptor)
- PACS1 (phosphofurin acidic cluster sorting protein 1)
- PAX5 (paired box 5)
- PDK4 (pyruvate dehydrogenase kinase 4)
- PKNOX2 (PBX/knotted 1 homeobox 2)
- PLCD1 (phospholipase C delta 1)
- PLLP (plasmolipin)
- POM121 (POM121 transmembrane nucleoporin)
- PPFIA3 (PPFI scaffold protein A3)
- RABEP2 (rabaptin, RAB GTPase binding effector protein 2)
- RFPL3 (ret finger protein like 3)
- RGS12 (regulator of G protein signaling 12)
- RHOH (ras homolog family member H)
- RNF19B (ring finger protein 19B)
- SAFB (scaffold attachment factor B)
- SHANK2 (SH3 and multiple ankyrin repeat domains 2)
- SLC48A1 (solute carrier family 48 member 1)
- SNX13 (sorting nexin 13)
- SOCS1 (suppressor of cytokine signaling 1)
- SORBS1 (sorbin and SH3 domain containing 1)
- SOX15 (SRY-box transcription factor 15)
- STK16 (serine/threonine kinase 16)
- SUPT6H (SPT6 homolog, histone chaperone and transcription elongation factor)
- TAOK2 (TAO kinase 2)
- TMEM144 (transmembrane protein 144)
- TMEM63A (transmembrane protein 63A)
- TNFRSF17 (TNF receptor superfamily member 17)
- TRABD (TraB domain containing)
- TRAPPC9 (trafficking protein particle complex subunit 9)
- TULP3 (TUB like protein 3)
- UBA6 (ubiquitin like modifier activating enzyme 6)
- ZBTB40 (zinc finger and BTB domain containing 40)
- ZCCHC24 (zinc finger CCHC-type containing 24)
- ZER1 (zyg-11 related cell cycle regulator)
- ZNF235 (zinc finger protein 235)
- ZNF76 (zinc finger protein 76)
- ZNF85 (zinc finger protein 85)

Decreased expression (100):
- ABHD18 (abhydrolase domain containing 18)
- ANP32A-IT1 (ANP32A intronic transcript 1)
- ANXA1 (annexin A1)
- ARHGDIG (Rho GDP dissociation inhibitor gamma)
- BFSP1 (beaded filament structural protein 1)
- C19orf73 (chromosome 19 open reading frame 73)
- C1orf159 (chromosome 1 open reading frame 159)
- CEP41 (centrosomal protein 41)
- CEP97 (centrosomal protein 97)
- CHM (CHM Rab escort protein)
- CLCF1 (cardiotrophin like cytokine factor 1)
- CLDN15 (claudin 15)
- CORT (cortistatin)
- CSF1R (colony stimulating factor 1 receptor)
- CXADR (CXADR cell adhesion molecule)
- DDIT3 (DNA damage inducible transcript 3)
- DGKE (diacylglycerol kinase epsilon)
- DNAL4 (dynein axonemal light chain 4)
- DSCAM (DS cell adhesion molecule)
- EPHA2 (EPH receptor A2)
- FAM204A (family with sequence similarity 204 member A)
- FBXL15 (F-box and leucine rich repeat protein 15)
- FBXL7 (F-box and leucine rich repeat protein 7)
- FRAS1 (Fraser extracellular matrix complex subunit 1)
- GASK1B (golgi associated kinase 1B)
- GBP2 (guanylate binding protein 2)
- GINS4 (GINS complex subunit 4)
- GK3 (glycerol kinase 3)
- GPR143 (G protein-coupled receptor 143)
- H1-3 (H1.3 linker histone, cluster member)
- H2AC13 (H2A clustered histone 13)
- H2AC18 (H2A clustered histone 18)
- H2BC4 (H2B clustered histone 4)
- HOXA4 (homeobox A4)
- HOXC11 (homeobox C11)
- HOXC8 (homeobox C8)
- IFI35 (interferon induced protein 35)
- IFT22 (intraflagellar transport 22)
- ITGA2 (integrin subunit alpha 2)
- LMO2 (LIM domain only 2)
- LRP2 (LDL receptor related protein 2)
- LYPD1 (LY6/PLAUR domain containing 1)
- MCC (MCC regulator of Wnt signaling pathway)
- MED9 (mediator complex subunit 9)
- MICOS10P1 (MICOS10 pseudogene 1)
- MMP15 (matrix metallopeptidase 15)
- MOSPD3 (motile sperm domain containing 3)
- MRPL41 (mitochondrial ribosomal protein L41)
- MUL1 (mitochondrial E3 ubiquitin protein ligase 1)
- NOCT (nocturnin)
- OR7E156P (olfactory receptor family 7 subfamily E member 156 pseudogene)
- OSMR (oncostatin M receptor)
- PIGN (phosphatidylinositol glycan anchor biosynthesis class N)
- PIP5K1A (phosphatidylinositol-4-phosphate 5-kinase type 1 alpha)
- PLCG1 (phospholipase C gamma 1)
- PLD3 (phospholipase D family member 3)
- PLEKHA6 (pleckstrin homology domain containing A6)
- PLEKHB1 (pleckstrin homology domain containing B1)
- PLEKHO1 (pleckstrin homology domain containing O1)
- POLR1F (RNA polymerase I subunit F)
- QTRT1 (queuine tRNA-ribosyltransferase catalytic subunit 1)
- RALGPS2 (Ral GEF with PH domain and SH3 binding motif 2)
- RASSF8 (Ras association domain family member 8)
- REPS2 (RALBP1 associated Eps domain containing 2)
- RFTN1 (raftlin, lipid raft linker 1)
- RFXAP (regulatory factor X associated protein)
- RHPN1-AS1 (RHPN1 antisense RNA 1)
- RNF125 (ring finger protein 125)
- RNF2 (ring finger protein 2)
- RPGR (retinitis pigmentosa GTPase regulator)
- RSPH14 (radial spoke head 14 homolog)
- S100A2 (S100 calcium binding protein A2)
- SCAI (suppressor of cancer cell invasion)
- SCRN3 (secernin 3)
- SLC38A12 (solute carrier family 38 member 12)
- SRD5A3 (steroid 5 alpha-reductase 3)
- SSBP3 (single stranded DNA binding protein 3)
- SUZ12P1 (SUZ12 pseudogene 1)
- SYCP2 (synaptonemal complex protein 2)
- TFAP4 (transcription factor AP-4)
- TGFBR3 (transforming growth factor beta receptor 3)
- TIMM50 (translocase of inner mitochondrial membrane 50)
- TNKS2 (tankyrase 2)
- TPK1 (thiamin pyrophosphokinase 1)
- TRIM21 (tripartite motif containing 21)
- TUBA3C (tubulin alpha 3c)
- USB1 (U6 snRNA biogenesis phosphodiesterase 1)
- VEZT (vezatin, adherens junctions transmembrane protein)
- WDR76 (WD repeat domain 76)
- ZIC3 (Zic family zinc finger 3)
- ZNF219 (zinc finger protein 219)
- ZNF250 (zinc finger protein 250)
- ZNF286A (zinc finger protein 286A)
- ZNF394 (zinc finger protein 394)
- ZNF516 (zinc finger protein 516)
- ZNF639 (zinc finger protein 639)
- ZNF652 (zinc finger protein 652)
- ZNF665 (zinc finger protein 665)
- ZNF804A (zinc finger protein 804A)
- ZNHIT2 (zinc finger HIT-type containing 2)

Gene list: salsolinol-2791
